Organism: Homo sapiens
Source: Harmonizome dataset LINCS L1000 CMAP CRISPR Knockout Consensus Signatures
Set type: gene perturbation
Association: gene-gene associations by differential expression of gene A following perturbation of gene B
Measurement: gene expression by L1000 assay

Increased expression (249):
METRN, RPA3, CDCA4, DCXR, FGFR3, TIMM22, IGFBP2, SSBP2, ACAT2, POLE2, BMP4, ZBTB18, ADD3, BEX1, NUDT11, ADH5, COMMD8, GLUL, TMT1A, FABP1, PENK, EFEMP1, SPINK1, ARL3, HADHA,
DOK5, ADIRF, RCN2, CHEK2, TMEM50B, DMAC2L, DUT, ABCD3, CASP2, CLCA1, THYN1, REG3A, LRRC17, SDC2, FST, ADK, HAT1, CAPZA2, CRIP2, NUP37, AP3S1, HMGB1, GSTM3, PPA2, HMGB2,
PLPBP, PRIM1, LEPR, NRGN, CTNNAL1, COMMD10, RGS4, LSM5, NPM3, TMEM14A, RSL24D1, SCRG1, CDKN1B, DCK, SKP1, PDIA3, GGH, CDK1, SNRPG, F2RL1, SDHD, NUDT21, TMEM38B, NAT1, LYPLA1,
TMEM47, GSTO1, MT1E, TPGS2, EHHADH, GPM6A, MAT2B, COPS4, PPIH, CRLF1, OLFM4, OIP5, PCLAF, APOC2, LGALS4, ANKRD49, PSMB3, CCNF, OLFM1, SMC1A, PRODH, SKP2, NDUFB6, FKBP1B, EAPP,
ATF1, VRK1, MRPL39, NXT2, SLC5A6, VDAC3, RIDA, AKAP7, TSPAN7, SAP30, VTCN1, AK4, GPA33, COXFA4, MOCS2, HPF1, NSL1, SLC35A5, ITGB3BP, SUPV3L1, ERLIN2, TSPAN6, MAD2L1, ELN, RBX1,
HMGCR, PEX2, ZNF423, PRDX3, INSIG1, RPRD1A, ADH1C, DAXX, AASDHPPT, ABHD10, CDO1, NDUFB5, GAP43, PSMD10, PDCD4, PTTG1, TTR, NUSAP1, CDKN3, MRPL13, SPC25, DSCC1, COPS7A, TMEM14B, DEFA5,
C1orf54, PCK1, METTL5, BAMBI, NUTF2, REG1B, TXNDC9, AGPAT5, TMEM100, RMI1, NUDT2, NTS, TAF9B, SCD, CDC42, RLIG1, CETN2, TMEM176A, BGN, TARDBP, ITGAE, IDH2, ZNF22, SULT1B1, RPS5,
HOXC6, SDHAF3, IL1R1, ASNSD1, DLGAP5, SPINK4, BMX, CLDND1, PDP1, CNIH1, FBXO3, S1PR1, EFHC2, MAB21L2, CEMIP, HMGB3, SELENOF, MECOM, LSM6, IL17RB, GINS2, MUC2, MORF4L1, CAMLG, MTERF3,
C1QBP, FKBP3, FRZB, ACSL5, COMP, ATP1A2, CETN3, ID2, THBS2, PID1, CSPG5, NUP54, SLC4A4, DPYSL2, VBP1, C1orf174, SLC27A5, DUSP11, PLEKHF2, SRP9, CIAO3, SNRPA1, SSBP1, SPA17, NEK2,
EXOSC9, TMX1, FABP5, PPP1R3C, UAP1, HSPA13, CFI, NEIL3, THAP11, ALDH7A1, TMPO, CBX3, DKK1, CYP2C9, REG1A, EFCAB11, ELP4, MED28, ITGA10, SPIN1, SLC25A5, MCM6, PAPSS1, EIF4E

Decreased expression (250):
KYNU, KRT7, PDZK1IP1, TACSTD2, KRT14, AQP3, CDKN1A, QPCT, RRS1, HMOX1, INAVA, VLDLR, CXCL13, MVP, CALML5, HSPA1A, TNFSF10, IL32, ACSL1, DNAJB2, SLPI, AZGP1, SEMA3C, NVL, IRS2,
HSPB8, COG7, CRISP3, AIM2, SFN, KRT17, ZNF91, TGM2, ATP6V1D, KRT16, UBR4, TXLNA, EPB41L3, LAMB3, MITF, MSMB, RABEP2, MICAL1, LBH, RBM47, COCH, MAF, TFPI2, CXCL11, PFKP,
CRYAB, FOSB, SPRED2, TGFBR3, DUSP5, PERP, PPP1R15A, GZMA, PSAP, MLPH, DNAJA3, CCDC86, SFRP1, MACF1, KLF6, VEGFA, LRP4, PHLDA2, LYPD3, GAB2, IRF7, HLA-DQA1, YBX3, KRT6A, ITGA3,
IGF2R, NIBAN1, CUX1, MET, COL7A1, TNIP1, ACTN1, CITED2, DUSP4, S100A7, MLXIP, CCN3, CEACAM6, AKAP9, COL15A1, CRCT1, INPPL1, CST1, DST, TRIP6, GREB1, CTSA, KRT1, RHOF, LTF,
CD55, INPP4B, CCL5, CEBPB, CDIPT, UCP2, CXCL5, ADGRE5, CXCL10, LAMC2, MAST4, PIK3CD, S100A11, TNS3, S100A12, SPRR1B, MUC5B, FAM50A, CAPN3, MGLL, TSPYL5, PLXNB2, NEFH, ATF3, IFI27,
S100A8, KLF5, PRAME, TUFT1, RND3, RUNX3, SLC6A14, SCEL, P4HA2, NAV2, DEGS1, ZNF185, ZNF750, PRSS8, TRIB1, PIEZO1, CDA, NCOR2, NEU1, LAMP1, MMP7, MYO5A, TGFA, AKR1B1, COL4A5,
CADM1, PPL, EEF1A2, BRD4, ADRB2, TNFAIP2, MIR22HG, CX3CR1, LY6D, DSP, RELB, PKD1P1, MBNL2, GOLGB1, CPM, WT1, FOSL1, OAS1, TMPRSS2, IL2RB, KLC1, MYH9, CDC34, ACTN4, SMURF1,
OPTN, C3, AMIGO2, PLA2G15, ZFP36, FHL2, EPS8L2, RAB38, NAGK, ZMAT3, CYP24A1, TFAP2C, GALNT14, PYGB, CA2, IER5, IFRD1, ABCC3, PPFIBP2, TMEM45A, FGFR1, MX1, TXNRD1, EPHA2, ABCC10,
WDR45, RRAD, JUP, MYC, S100A9, CCND3, TBC1D4, FHOD3, MNDA, TENT5A, MAGEA3, ZNF394, STX4, P3H2, EGFL6, SPAG1, CTSH, LYST, PICALM, PTGER4, CXCL9, HOPX, PLIN2, GSDME, ACADVL,
LPP, MYO10, GTPBP2, SEMA3B, SIDT2, KRT15, C5AR1, MICALL1, TBC1D8, AMDHD2, WARS1, PIP, CLGN, SOAT1, MARF1, TPP1, MLANA, SPR, TIPARP, AMOTL2, GZMK, ELF4, STK26, S100P, MICAL2

Gene set: CX3CL1
chemokine (C-X3-C motif) ligand 1.  (NCBI Entrez Gene Database, 6376)
Link: https://ncbi.nlm.nih.gov/gene/6376
